Gene list: PBK knockdown 96h PC3
Species: Homo sapiens
Database: Enrichr library L1000 Kinase and GPCR Perturbations
Set type: genes differentially expressed after knockdown, knockout, mutation or overexpression of the named gene
Resource: https://clue.io/

Up-regulated or higher (300):
ZP2, SYT12, ACTR1A, LOC100506571, PEX5, KLHL35, FAM153A, CHPF2, THRB, CHRNE, WAS, ARPC2, SLURP1, PMFBP1, GRIN1, WDR41, ST8SIA2, CD5, TMEM151B, DGKG, FZD9, DTX2, PDHA2, CYLC1, BCL2L10,
U2AF2, CHRNG, PAK2, CHPF, RPS5, KCNAB3, PTGDR2, PDYN, PCYT1B, SDAD1, RPS14, OR7A17, CHD7, DAB1, SPRED2, CADM3, TRIM31, DNAJC2, TBC1D29P, CAPN10, IFNA10, CSNK1E, OBSCN, OPRD1, VRTN,
MIIP, MICALL1, CACNA1I, JPH2, DPF1, WIZ, SLF2, EEF1B2, CARD14, RBM26, KIF13A, CDK12, TPT1, RNF8, TDRKH, NCAM1, MMP16, TREX2, ARHGEF4, ZNF710, KPNA3, SLIT1, SND1-IT1, ATXN2L, PKD1L1-AS1,
DLG1, CDX1, BCL7A, USP22, DCAF4, N4BP3, B3GALT5, TBKBP1, SLC35H1, WDR46, TOP3A, PSME3IP1, RND2, NOS2, KHSRP, MMP15, RPS15A, LGALS13, SLC6A11, KRTAP2-4, SAP30L-AS1, FFAR3, LOC79015, N4BP1, IGSF9B,
CUL3, ITSN1, NHLH1, DRICH1, PEPD, DEDD, CRTC1, STXBP6, FAM120C, TRPC2, CRCP, REXO4, KDM4A, IGHG1, ZFR2, CYP27A1, MVB12B, SNTG2, GPC1, SOX5, SCUBE3, TNKS, PREP, RAP2B, PTCRA,
PROSER1, SLC38A7, IQCB1, RPL10, PRKAR1B, DNPEP, SMNDC1, ACAP2, TAS2R14, TOP3B, SH3BP1, ZNF639, B4GALT7, TRIM48, GPR12, ZNF682, CAPN5, FUT2, GRTP1, C8G, MATN4, RHPN1-AS1, GP9, LYZL6, PKNOX2,
MYT1, SACK1E, INF2, CACNA1E, PCDHGC3, LPAR4, APBA2, IFT88, SLITRK2, GRIP1, POLR2J4, TAS2R10, RPS28, RGS6, MAP1A, RREB1, PCSK7, NRXN2, ETV3, NR6A1, TRIM62, IGLV6-57, RPL12, LY6G6E, UBE4A,
LAD1, DUX1, VAC14, MTSS2, MYO9B, IGKV1D-8, ZBED4, RRAGC, NPPA, RPL23AP53, TUBA1B, SMG6, HLA-DOA, ENAH, MAST1, FKBP8, NLGN3, DNAAF5, GTPBP1, SRC, ABCF2, GPR35, FGF21, FLJ20712, TCF20,
ALOXE3, KCNA2, ZFTRAF1, SPMAP2, ALS2CL, BRS3, COX6C, VCX2, ALPG, OR7C1, SCAF4, MYOG, GRN, RIT2, FBXL18, LRRC1, CD40LG, CCDC9, GSG1, KCNH1, ZMYM2, ANGPTL8, SREBF2, ABCB8, UBTD1,
PDE1B, C1QL1, ADAM23, FETUB, ZNF253, RUNX1T1, EIF2S2, LOC100131532, GFOD2, TRIM27, IGFALS, NR2F6, EFNB3, ZMIZ2, ATAT1, ZNF3, BRD9, MASP2, ATG4B, PIAS1, AGRP, AVPR1B, RPIA, KCND1, DLGAP4,
KCNK7, TRPV6, P2RX2, SOX2, DDX28, CCIN, SOX10, ACTG1, CYTH3, EPHA1, RBM19, SLC35C1, CPN2, CBL, SLC41A3, TRPV5, PCDHA2, ASCC3, GAPDH, MPPED1, WASHC5, GRID2, LOC92249, TCP11, AGAP2,
ABCG4, PDIA2, SBF1, AFF2, KCNE5, PDCD11, CNR1, RNF185, NPFFR1, RARS1, GPT, MYOZ3, ACR, NFYA, UBC, PDLIM7, ACE, NOS1, DOCK6, IPPK, TNR, WDR25, PRDM8, GALR1, SLC6A9

Down-regulated or lower (300):
ABCD2, ADAM18, ADAMTS20, ADAMTS8, ADCY10, ADGB, ADGRV1, AGBL3, AKIRIN2-AS1, ALX3, AMELX, ANKRD36BP2, AP4E1, ARHGAP28, ASB4, ATP1B4, ATP2B3, ATXN3L, ATXN8OS, BAIAP2L2, BLTP3B, BPESC1, BPNT1, BTN1A1, CABP2,
CACNA1G, CATR1, CCAR2, CCDC121, CCDC134, CCR3, CDC25C, CDK2, CDKL1, CDY1, CERNA1, CFAP43, CFAP46, CFAP68, CFAP74, CHRNB3, CHRNB4, CLCA3P, CLCNKB, CLUL1, CMKLR1, CNTNAP3B, COL4A3, CRACDL, CRISP1,
CROCCP3, CRX, DDR1-DT, DELEC1, DGKE, DHPS, DKFZP434C153, DLGAP2, DMP1, DOCK5, DRD4, EFCAB11, ELK4, EPM2A, ESRRG, EXOC6B, EXOSC1, EZH1, FAM135A, FAM13C, FAM224A, FBXO21, FBXO4, FCGR1A, FMO6P,
FOXD2, FZR1, GABRR1, GARNL3, GCM1, GCM2, GIPR, GJA9, GLRA1, GLRA3, GNAT1, GNAT3, GP2, GP5, GPR75, GRAP, GRIN2B, GTPBP10, GYPE, H2BC11, H2BC17, H3-4, H3C1, H4C6, HAUS5,
HCG4B, HCRTR1, HECW1, HES2, HEXA-AS1, HLA-DRB4, HNRNPA2B1, HNRNPA3P1, HOXB8, HR44, HRH4, HS3ST3B1, HSD17B3, HUNK, ID2B, IFNA2, IFNA5, IFNA8, IFT54, IL17A, IMPG1, INSL6, INVS, ITGB1, JAK3,
JPT2, KCNB2, KCNC2, KCNH6, KHDRBS2, KIAA0087, KIAA0319, KIAA0408, KIAA0509, KNL1, KRTAP1-3, KRTAP4-7, KRTAP9-9, KSR1, LATS1, LBX1, LCOR, LGALS13, LILRA1, LINC00588, LINC00837, LLPH, LOC100127886, LOC100131298, LOC100287387,
LOC100287483, LOC100505960, LOC1720, LOC51145, LOC57399, LOC644450, LRAT, MAGEA8, MAGEB4, MC2R, MCF2, MCF2L2, MGC4859, MIP, MIR622, MMP20, MORC1, MOS, MROH9, MSH4, MTFR1, MTMR7, MTNR1A, MYO3A, MYO7A,
NAG18, NEUROD4, NIN, NIPAL3, NPVF, NPY2R, NRDE2, NSD3, NSUN7, NYX, OPRM1, OR10H2, OR11A1, OR1E1, OR2B2, OR2B6, OR2F2, OR2J2, OR2J3, OR3A2, OR52A1, OR7E87P, PAPOLB, PAQR5, PBOV1,
PCDH11X, PDC, PDE6C, PDE6H, PGRMC1, PIGO, PLA2R1, PMCHL1, POU4F3, PPEF2, PPIAL4A, PPP1R3A, PRKAA2, PRKN, PRO2012, PTH, PTTG2, PURG, PYGO1, RAB40A, RAB9BP1, RAD21L1, RARS2, RASSF8, RBM34,
RBMY2FP, RFPL1, RFX3, RPL24, RPL7, RPS6, SCN11A, SCN2B, SEC14L3, SERGEF, SFRP5, SHANK1, SLC25A21, SLC25A30, SLC25A31, SLC25A6, SLC4A10, SLC5A12, SLCO1A2, SMAD9, SMG7-AS1, SMIM2, SOCS6, SP4, SPACA1,
SPATA31F2P, SPTLC3, ST7L, STAMBPL1, SYCE1L, TACR1, TAFAZZIN, TAS2R13, TAS2R3, TAS2R7, TAS2R9, TBX21, TECTA, THSD4, TIGD6, TLL1, TNP2, TRMT9B, TRPC5, TRPM3, TTC22, TTTY2, TUBGCP5, ULK4, USH2A,
USP49, VENTX, VHL, VPS28, VPS50, WNT8B, WRAP73, XYLB, YIPF4, ZIC4, ZNF132, ZNF154, ZNF157, ZNF197, ZNF214, ZNF225, ZNF234, ZNF355P, ZNF407, ZNF550, ZNF674, ZNF780B, ZNF80, ZSCAN12, ZSCAN32
